fluorouracil homo sapiens gpl550 zr-75-1 gds1627 chdir
Homo sapiens, Enrichr library Drug Perturbations from GEO 2014

Study: GDS1627
Set type: genes differentially expressed after treatment with a drug or compound
Resource: http://www.ncbi.nlm.nih.gov/geo/

Up-regulated or higher (51):
- Z36811
- SEPTIN8 (septin 8)
- TOE1 (target of EGR1, exonuclease)
- AKR1A1 (aldo-keto reductase family 1 member A1)
- RNF2 (ring finger protein 2)
- EXOSC4 (exosome component 4)
- RAN (RAN, member RAS oncogene family)
- ASMT (acetylserotonin O-methyltransferase)
- H2AX (H2A.X variant histone)
- TIMM8B (translocase of inner mitochondrial membrane 8 homolog B)
- SIPA1L2 (signal induced proliferation associated 1 like 2)
- MRPL23 (mitochondrial ribosomal protein L23)
- YWHAH (tyrosine 3-monooxygenase/tryptophan 5-monooxygenase activation protein eta)
- AKR7A2 (aldo-keto reductase family 7 member A2)
- MRPL12 (mitochondrial ribosomal protein L12)
- SNRPG (small nuclear ribonucleoprotein polypeptide G)
- SNORA64 (small nucleolar RNA, H/ACA box 64)
- TOP2A (DNA topoisomerase II alpha)
- 19926
- PRDX4 (peroxiredoxin 4)
- TUBB2A (tubulin beta 2A class IIa)
- PFN1 (profilin 1)
- IGES (immunoglobulin E concentration, serum)
- RPN1 (ribophorin I)
- DUSP4 (dual specificity phosphatase 4)
- HMGN1 (high mobility group nucleosome binding domain 1)
- SNAPC1 (small nuclear RNA activating complex polypeptide 1)
- 19512
- MYL12A (myosin light chain 12A)
- CCNB1 (cyclin B1)
- 13120
- SFN (stratifin)
- DENND2D (DENN domain containing 2D)
- KRT19 (keratin 19)
- Z36789
- AK024164
- TMEM258 (transmembrane protein 258)
- HMGB1 (high mobility group box 1)
- EIF2S1 (eukaryotic translation initiation factor 2 subunit alpha)
- H2AZ1 (H2A.Z variant histone 1)
- SCCPDH (saccharopine dehydrogenase (putative))
- NELFE (negative elongation factor complex member E)
- NME3 (NME/NM23 nucleoside diphosphate kinase 3)
- PPP1CB (protein phosphatase 1 catalytic subunit beta)
- TMCO6 (transmembrane and coiled-coil domains 6)
- AHCY (adenosylhomocysteinase)
- DNAJC17 (DnaJ heat shock protein family (Hsp40) member C17)
- POLR3K (RNA polymerase III subunit K)
- TP53I11 (tumor protein p53 inducible protein 11)
- NDUFA13 (NADH:ubiquinone oxidoreductase subunit A13)
- MDH2 (malate dehydrogenase 2)

Down-regulated or lower (99):
CALM1 YWHAG FUS KIFC2 PTPN11 TNKS2 DNA2 SLF2 19547 NRL CDKN1A GSTT2 EIF4G2 AB019566 WAPL ZNF460 AK024126 ACIN1 SLC1A5 IKZF5 GOLT1B TPRN U62325 TRAFD1 BCAR1
ZNF25 PER1 G6PD TUBGCP4 FPR2 TSC22D1 DSE ZMAT2 HSP90AA1 TTC17 SFPQ CYP1A1 RPL17 TGM1 CHMP1B EFNB2 DHX57 IL13RA1 19548 Z36780 CYP11A1 GRINA ELOA 19730 MYD88
ARGLU1 RNPEPL1 COL1A2 ESYT2 H86813 TBP GPR108 DNAJB1 PABPC1 COPB2 SRRM2 DSP SF3A1 UBIAD1 GAN SRGAP1 RPS26 PIK3CA SMNDC1 LIMA1 ARL2BP RFNG MLXIP CYP1B1 PTEN
XPOT ZSWIM8 AKAP8L LTAP1 POU4F1 VAMP1 19778 ID3 MCFD2 F11R CDIPT GAPDH AB017116 ZBTB48 OGA MS4A1 MTHFS MIA3 ACTR3 MAP3K5 CRTAP KCNK1 OS9 WASHC1
